Gene list: CA-72-UL91_10uM
Species: Homo sapiens
Database: Harmonizome dataset NIBR DRUG-seq U2OS MoA Box Gene Expression Profiles
Description: Dose=10uM, Z-Asp-CH2-DCB, Caspase 1 (IL-1beta Converting Enzyme) Inhibitors targeting CASP1 (Novartis, 9911778)
Link: https://pubchem.ncbi.nlm.nih.gov/compound/9911778
Set type: drug perturbation
Association: gene-drug perturbation associations by differential expression of gene following drug perturbation
Measurement: gene expression by RNA-seq

Increased expression (6):
- RPS28 (ribosomal protein S28)
- COX7C (cytochrome c oxidase subunit 7C)
- TRIM48 (tripartite motif containing 48)
- RPL27A (ribosomal protein L27a)
- FBXW5 (F-box and WD repeat domain containing 5)
- NONO (non-POU domain containing octamer binding)

Decreased expression (6):
PSENEN, SIN3B, TM2D2, DPH7, CBL, NPHP4
